Organism: Homo sapiens
Source: Enrichr library LINCS L1000 Chem Pert
Set type: genes differentially expressed after treatment with a drug or compound
Resource: https://clue.io/

Up-regulated or higher (32):
DMAC2L, CCDC177, CASC3, PRAF2, DDB2, CCHCR1, API5, ATG9A, ASGR1, ARL4A, IL16, STXBP1, NR1H2, IGSF9B, ELOVL6, TUBB6, FN1, AURKA, HNRNPH2, XK, ADAMTS7, CEP83, CDC45, ELAVL2, CNOT4,
GYS1, ABR, DAXX, HLTF, APOE, ENC1, CREB3L1

Down-regulated or lower (46):
ACOX1, ACTG1, ADRB3, ALPK3, ANXA2P2, APEH, APOOL, ATP6V1D, ATXN2L, CCDC33, CCKAR, CD36, CDADC1, CIZ1, CLIP1, CMAS, CRBN, CREB1, DEFB1, ECPAS, GABRR2, GM2A, GUF1, HDC, HFE,
KIAA0319L, KIR3DL1, MFNG, MTMR1, MYO10, NPAS2, NQO2, NRL, NRTN, PLK1, RFPL2, SLC25A5, SPINK2, SRC, TALDO1, TANC2, XPNPEP2, ZNHIT2, ZWINT, ZXDB, ZXDC

Gene set: CPC013 A375 6H-np-001445-10.0
